Organism: Homo sapiens
Source: Enrichr library LINCS L1000 Chem Pert
Set type: genes differentially expressed after treatment with a drug or compound
Resource: https://clue.io/

Up-regulated or higher (49):
TBC1D8 DUSP4 DST MYO6 CXADR NT5E MAOB NTRK2 DUSP5 NQO1 RND3 TXNRD1 TNFSF10 TSKU TKT PTGER4 VTCN1 HMGA1 TIPARP ACSL1 TFAP2B TRIM2 TACSTD2 AKR1B10 CFD
GABRP CYP1B1 F12 CST6 HMOX1 SLC5A6 COX7A1 MAFF SCGB2A2 RBM15B HLA-B SQOR APOD CCL5 PLIN2 PRR7 P4HB NELL2 AREG RCN1 COTL1 SMAD3 CD24 FGFR2

Down-regulated or lower (34):
RPS21, CFB, TMT1A, SKP1, PDGFC, TFF3, SELENOP, TMOD1, BCL2, EIF1AX, MEIS1, NDRG2, DLC1, APOA2, TBX2, COL1A2, HEBP1, BAX, ZFPM2, STAM, APOB, AHSG, CFH, DNAJA1, PCNA,
C3, GAS6, SNRPB, IFITM1, DMD, ESR1, RFTN1, CLDN10, AGT

Set: LJP009 MCF7 24H-GW-5074-10
